Gene list: Cyclosporin A-350 mg/kg in Corn Oil-Rat-Spleen-5d
Species: Rattus norvegicus
Database: Enrichr library DrugMatrix
Set type: genes differentially expressed in rat or human cells and tissues after a compound
Resource: https://ntp.niehs.nih.gov/drugmatrix/

Up-regulated or higher (300):
Abcc1, Abcf2, Acp5, Acta2, Acyp1, Adam15, Adgre5, Aif1, Akr1a1, Akt1, Alox5ap, Anxa1, Anxa5, Ap2m1, Arap1, Arhgap27, Arhgap45, Arpc1b, Arrb2, Atp13a1, Atp13a2, Atp1b3, Atp5mc2, Atp6ap2, Baz1b,
Bcap31, Bri3, C17h6orf62-ps1, C1qa, C1qb, C1qbp, C1qc, C2, Calm2, Capg, Cblb, Ccl6, Cct2, Cd44, Cd47, Cd63, Cdc42, Cdh1, Cdk19, Cfl1, Clec4a3, Clic2, Cln6, Cmtr1, Cnpy3,
Col4a1, Copa, Coro1b, Coro7, Cotl1, Cox5a, Cr1l, Csrp1, Ctla2a, Ctss, Ctsz, Cxxc5, Cyb561a3, Degs1, Dennd4b, Diaph1, Dnase1l3, Dnpep, Dock8, Dstn, Ece1, Eef1b2, Eif3g, Emc10, Esam,
Ets1, Fabp4, Fam120a, Fbxl5, Fcer2, Fcgr3a, Fermt3, Flna, Fmnl1, Fnbp4, Fth1, Gbp2, Gdi2, Ggh, Git2, Glcci1, Glul, Gmfg, Gnb1, Gngt2, Gpnmb, Gpsm3, Gpx3, Grn, Gstp1,
Hck, Herpud1, Hmox1, Hnrnpa1, Hopx, Hspa5, Hspa8, Htra1, Ifngr1, Il16, Il2rg, Impact, Ip6k1, Irf1, Irf5, Irf7, Itgb1, Itgb2, Itm2c, Jak3, Klf4, Kmt5c, Lamp1, Lamtor2, Laptm4b,
Laptm5, Lcp1, Ldha, Ldhal1, Lgals3, Lilrb4, LOC100125365, LOC100910973, LOC120101643, LOC366772, LOC685020, LOC685548, Lrg1, Lrp1, Lsp1, Ltbp4, Lyz2, Macroh2a1, Maf, Map2k1, Marcksl1, Mast3, Med15, Med24, Metrnl,
Mgp, Mob1a, Mrpl17, Myadm, Myh9, Myo1g, Myo9b, Ndfip1, Ndufs7, Nherf1, Ninj1, Nisch, Nme2, Notch1, Notch2, Npc2, Npm1, Npy, Nr1h3, Nudt4, Nup88, Ostf1, P4hb, Pcolce, Pecr,
Pgam1, Pgk1, Phlda3, Pik3cd, Pilrb2l2, Pip4k2a, Pitpnm1, Plac8, Plcg1, Pld4, Plec, Plpp3, Pnpla2, Pnrc2, Pold4, Ppp1ca, Ppp1r18, Ppp2r1b, Ppp3ca, Prdx1, Prex1, Prr13, Psma6, Psmb10, Psmb9,
Psmd11, Psme1, Ptpn18, Ptprc, Ptpro, Pts, Pttg1ip, Rack1, Ramp2, Rasa3, Rbm3, Rere, RGD1561181, Rgs19, Rhoa, Rhog, Rnaset2, Rpl10, Rpl10a, Rpl21, Rpl29, Rpl32, Rps10, Rps11, Rps17,
Rps19, Rps20, Rps3a, Rps5, Rps7-ps20, Rps8, Rpsa, Rrbp1, RT1-DMa, RT1-DMb, S100a4, S100a9, Selenow, Serf2, Serping1, Sh2d3c, Sh3bgrl3, Shisa5, Skap2, Slc15a3, Slc40a1, Slc45a3, Slpi, Smap2, Smim14,
Smpd1, Smpdl3a, Snrpel1, Sod2, Spic, Sptbn1, Srgn, Srsf5, Stap1, Stat3, Stip1, Stk38, Sypl1, Tcf7, Tgfbr1, Tgm2, Thada, Timp2, Tln1, Tmbim6, Tmed10, Tmed9, Tmem176a, Tmem50a, Tnfsf13,
Tns1, Tpm4, Tpt1, Trap1, Trappc6a, Trex1, Trim28, Trim5, Trrap, Tsen34, Ttyh3, Tuba1b, Txnip, Tyrobp, Unc93b1, Vcam1, Vdac2, Vegfa, Vim, Vps29, Vsir, Zc3h7a, Zcchc7, Zfp36l1, Zfp638

Down-regulated or lower (300):
Rpl12, Tpm2, Atosb, Slc7a12, Rps15, Orm1, Adora3, Zranb3, Spc24, Tmem14c, Ppp4r3a, Ptpn6, Cyp1a1, Hprt1, Med25, Amfr, Dek, Pkib, Hemgn, Med30, Lsm5, Serpini2, Slk, Minpp1, Tmcc2,
Trappc1, Pgm2l1, Cpeb4, Sars1, Selenof, Txn1, Dohh, Prpsap2, Alox15, Map4k3, Hk1, Dctpp1, Exoc3l4, Rrm1, C9h2orf69, Calm3, Pabir1, Atp5mc3, Hmgn1, Alad, Inhbe, Haus4, Snrnp27, Mkrn1, Ndufb11,
Abcb10, Prc1, Vamp4, Dusp2, Urod, Gpha2, Slc6a18, Prg2, Snx3, Stx1b, Cdc25b, Arhgap11a, Lyl1, Tln2, Pdcd6ip, Wbp2, Hipk1, Id3, Pip5k1c, Rpl6, Mrps5, Churc1, Vipr1, Lrba, Akap4,
Mob2, Pklr, Gldc, Pcmtd2, Mgat3, Polr2i, Prph, Ccng1, Clk3, Ppie, Rfc3, S100b, H2ax, Rai14, Gata1, Popdc2, Ca2, Emb, Setd1a, Rexo2, Ube2b, Gypc, H2az2, Cks2, Usp2,
Lig1, Adprs, Ncoa3, Ypel4, Cox7b, Ncapd2, Pld2, Mrps12, Fech, Smad5, Hmga2, Ptgds, Adra1b, Nxt1, Dapk1, RGD1563521, Gins1, Nfe2, Exosc2, Chst10, Cbx5, Lyar, Kifc1, Kcnn4, Tcp1,
Pkd2, Slc4a1, Zfx, Stmp1, Mpp1, Scmh1, Hmgb2, Foxn3, C1h9orf40, Mmp2, Ifrd2, Fcmr, Septin5, Eif4e2, Psma2, Anp32e, Prdx4, Ptpa, Hmbs, Leng9, Psmc2, Prdx2, Sstr2, Rpp30, Cdkn2c,
Xpo7, Bcas2, Srrm2, B3gnt7, Tcp11l2, Cdr2, Abhd8, Prps1, Alpk3, Btf3, Sub1, Ppp1r9b, Fbln5, Mtus1, Rapsn, Shmt2, Asxl1, Muc17, Abtb2, Fam117a, Vps51, Abcb6, Memo1, Urah, Creg1,
Faap24, Gda, Pck2, Asns, Hrg, Nptxr, Rmnd5a, Lage3, Hmgn3, Dhrs1, Ppa1, Mmp14, Rilpl2, Cyb5a, Mbd3, Top1, Kel, Gsta2, Tprg1l, Tgoln2, Atp1a3, Timm8a1, Gclm, Pola2, Ptpn7,
Lgals3bp, Alas2, Gatad2b, Ran, Hrk, Abtb1, Rec114, Trnt1, Ppm1f, Furin, Papss1, Rnf10, Anapc2, Rps6, Spon2, Gadd45a, Rbbp7, Fbl, Mag, Ucp2, Fam174a, Isca1, Katnbl1, Fcna, Incenp,
P2rx2, Btg2, Ibsp, Rgr, Ccna2, Sert1, Banf1, Capn15, Cdca8, Pole4, Capn9, Nlgn2, Asic3, LOC120102456, Tnf, Tmpo, Cd74, Scn4a, Trak2, Ghdc, Glod5, Rhoc, Odc1, Arf5, Cdc45,
Kcna2, Tubb4b, Psmd9, Mki67, Cdv3l1, Fn3k, Smco4, Nedd4l, Carhsp1, Lsm14a, Racgap1, Gss, Myo9a, Cndp1, Hspe1, Pcna, Sh2b1, Mpst, Dhrs11, Eef1e1, Stmn1, Cenpt, Zfand6, Tfrc, Ddx24,
Prf1, Ybx3, Mrpl28, Bpgm, Guk1, Fbxo7, Pgap6, Baat, Fsaf1, Cdk1, Fen1, Jun, Stradb, Mybl2, Dut, Nap1l4, RGD1564906, Kti12, Dnajc9, Rrp7a, Khk, Rsad2, Tmem263, Foxa3, Ppp1cb
